Organism: Homo sapiens
Source: BioGRID ORCS
Library: CRISPRn targeted library of gene enriched in cSCC tumor subpopulations (Khavari, 2020) (CRISPRn, knockout, Cas9)
Format: Pool, positive and negative selection
Genes scored: 327
Analysis: STARS
Hit criterion: Score.3 (FDR) < 0.05
Study: Ji AL (2020), PMID 32579974

Hits (26):
- DUT (deoxyuridine triphosphatase): STARS Score 10.4
- EZH2 (enhancer of zeste 2 polycomb repressive complex 2 subunit): STARS Score 7.94
- TYMS (thymidylate synthetase): STARS Score 6.39
- DNAJC9 (DnaJ heat shock protein family (Hsp40) member C9): STARS Score 6.09
- DNMT1 (DNA methyltransferase 1): STARS Score 5.59
- RACK1 (receptor for activated C kinase 1): STARS Score 5.45
- CFL1 (cofilin 1): STARS Score 4.91
- TP63 (tumor protein p63): STARS Score 4.64
- FOSL1 (FOS like 1, AP-1 transcription factor subunit): STARS Score 4.62
- SLC2A1 (solute carrier family 2 member 1): STARS Score 4.4
- CCNB1 (cyclin B1): STARS Score 4.38
- FEN1 (flap structure-specific endonuclease 1): STARS Score 4.35
- PFN1 (profilin 1): STARS Score 4.24
- MCM7 (minichromosome maintenance complex component 7): STARS Score 4.11
- CDC20 (cell division cycle 20): STARS Score 4.04
- KLF16 (KLF transcription factor 16): STARS Score 4.04
- HSP90B1 (heat shock protein 90 beta family member 1): STARS Score 3.97
- JUNB (JunB proto-oncogene, AP-1 transcription factor subunit): STARS Score 3.9
- EGFR (epidermal growth factor receptor): STARS Score 3.8
- PKM (pyruvate kinase M1/2): STARS Score 3.78
- UBE2S (ubiquitin conjugating enzyme E2 S): STARS Score 3.72
- ACTB (actin beta): STARS Score 3.56
- DEGS1 (delta 4-desaturase, sphingolipid 1): STARS Score 3.46
- RPSA (ribosomal protein SA): STARS Score 3.37
- UBE2C (ubiquitin conjugating enzyme E2 C): STARS Score 3.35
- TUBA1C (tubulin alpha 1c): STARS Score 3.33

Screen: Cell-essential genes and growth restrictive genes in A-431
Cells: A-431 (Cancer Cell Line)
Setup: Timecourse, 3 Weeks
Phenotype: cell proliferation
